# LJP005 HEPG2 24H-AS-601245-3.33

Organism: Homo sapiens
Source: Enrichr library LINCS L1000 Chem Pert
Set type: genes differentially expressed after treatment with a drug or compound
Resource: https://clue.io/

Up-regulated or higher (129):
ADAM9, ADAMDEC1, ADM, AHNAK, ALCAM, ALDH1A3, ANXA1, ARPP19, ATF3, ATP1B3, ATP6V0B, ATP6V1H, BAG3, BTG3, CA12, CALML5, CCL19, CD52, CD9, CDKN1A, COASY, CST3, CSTA, CTSL, CXCL14,
CXCL8, DLX5, DSP, DUSP1, DUSP6, EDN3, EEF1A2, EFEMP1, EGR1, EMP1, ERP44, F2RL1, FABP4, FAT1, FHL2, FKBP1A, FOSB, FOSL1, GADD45A, GEM, GLS, GNG11, GNPTAB, GPNMB, GREM1,
GRN, GSN, GUCY1A1, H1-2, H2AC6, H2AC8, H2BC12, H2BC12L, H2BC5, H2BC7, H2BC8, H2BC9, HEY1, HSD17B11, ID2, IDS, IER3, IFRD1, IFT57, ITGA6, ITGB5, ITGBL1, JAG1, JUN, KLF10,
KLF4, KLF6, KLF9, KRT14, KRT6A, KRT6B, LGMN, MAFF, MAP1B, MAP2K1, MAP2K3, MCL1, MMP7, MMP9, MSX1, NDRG1, NETO2, NIBAN1, NQO1, NTRK2, PLEKHB2, PRAME, PRNP, PRR7, RAB14,
RSRP1, RTN1, S100A7, SAT1, SDCBP, SERPINB2, SFN, SGK1, SLC35F2, SOX4, SPP1, SPRR1A, SPRR1B, SPTBN1, SQOR, STK17A, STK39, STOM, TFPI, TGFBR2, TM4SF1, TOMM34, TSC22D3, TUBA1A, TXN,
TXNIP, TXNRD1, UGDH, WIF1

Down-regulated or lower (103):
- ABAT (4-aminobutyrate aminotransferase)
- ABCB6 (ATP binding cassette subfamily B member 6 (LAN blood group))
- ABCC6 (ATP binding cassette subfamily C member 6)
- ACTA2 (actin alpha 2, smooth muscle)
- AFP (alpha fetoprotein)
- AGT (angiotensinogen)
- ALOX5 (arachidonate 5-lipoxygenase)
- APOA1 (apolipoprotein A1)
- APOA2 (apolipoprotein A2)
- ARFIP2 (ARF interacting protein 2)
- ASCC3 (activating signal cointegrator 1 complex subunit 3)
- ASS1 (argininosuccinate synthase 1)
- AURKB (aurora kinase B)
- BASP1 (brain abundant membrane attached signal protein 1)
- BEX3 (brain expressed X-linked 3)
- BRCA1 (BRCA1 DNA repair associated)
- C5 (complement C5)
- CASP8AP2 (caspase 8 associated protein 2)
- CBS (cystathionine beta-synthase)
- CBX5 (chromobox 5)
- CCNA2 (cyclin A2)
- CCND2 (cyclin D2)
- CCNF (cyclin F)
- CD44 (CD44 molecule (IN blood group))
- CDC45 (cell division cycle 45)
- CDK4 (cyclin dependent kinase 4)
- CEBPA (CCAAT enhancer binding protein alpha)
- COA3 (cytochrome c oxidase assembly factor 3)
- COG4 (component of oligomeric golgi complex 4)
- COL1A1 (collagen type I alpha 1 chain)
- COL1A2 (collagen type I alpha 2 chain)
- CP (ceruloplasmin)
- CX3CR1 (C-X3-C motif chemokine receptor 1)
- DHRS2 (dehydrogenase/reductase 2)
- EDNRA (endothelin receptor type A)
- ELOVL6 (ELOVL fatty acid elongase 6)
- EMG1 (EMG1 N1-specific pseudouridine methyltransferase)
- ERBB2 (erb-b2 receptor tyrosine kinase 2)
- ERBB3 (erb-b2 receptor tyrosine kinase 3)
- FABP7 (fatty acid binding protein 7)
- FEZ1 (fasciculation and elongation protein zeta 1)
- GALE (UDP-galactose-4-epimerase)
- GAS1 (growth arrest specific 1)
- GATM (glycine amidinotransferase)
- GCDH (glutaryl-CoA dehydrogenase)
- GDPD5 (glycerophosphodiester phosphodiesterase domain containing 5)
- GINS1 (GINS complex subunit 1)
- GSTA1 (glutathione S-transferase alpha 1)
- GYG2 (glycogenin 2)
- HACD1 (3-hydroxyacyl-CoA dehydratase 1)
- IDH2 (isocitrate dehydrogenase (NADP(+)) 2)
- IFI44L (interferon induced protein 44 like)
- IFIT1 (interferon induced protein with tetratricopeptide repeats 1)
- IGL (immunoglobulin lambda locus)
- IL32 (interleukin 32)
- KCNJ16 (potassium inwardly rectifying channel subfamily J member 16)
- KDELR3 (KDEL endoplasmic reticulum protein retention receptor 3)
- MAOB (monoamine oxidase B)
- MCAM (melanoma cell adhesion molecule)
- MCM5 (minichromosome maintenance complex component 5)
- MRPL12 (mitochondrial ribosomal protein L12)
- MRPL57 (mitochondrial ribosomal protein L57)
- MSLN (mesothelin)
- MSRB1 (methionine sulfoxide reductase B1)
- MSRB2 (methionine sulfoxide reductase B2)
- MXRA5 (matrix remodeling associated 5)
- MYBPC1 (myosin binding protein C1)
- MYH10 (myosin heavy chain 10)
- NEB (nebulin)
- NIPSNAP1 (nipsnap homolog 1)
- NME4 (NME/NM23 nucleoside diphosphate kinase 4)
- NR2F6 (nuclear receptor subfamily 2 group F member 6)
- NREP (neuronal regeneration related protein)
- PAPSS2 (3'-phosphoadenosine 5'-phosphosulfate synthase 2)
- PCYT2 (phosphate cytidylyltransferase 2, ethanolamine)
- PDZK1 (PDZ domain containing 1)
- PEG3 (paternally expressed 3)
- PHB2 (prohibitin 2)
- PIPOX (pipecolic acid and sarcosine oxidase)
- PRDX2 (peroxiredoxin 2)
- PSMG1 (proteasome assembly chaperone 1)
- QPRT (quinolinate phosphoribosyltransferase)
- RAD51AP1 (RAD51 associated protein 1)
- RAMP1 (receptor activity modifying protein 1)
- RARRES2 (retinoic acid receptor responder 2)
- RBKS (ribokinase)
- RNASEH2A (ribonuclease H2 subunit A)
- SEPHS1 (selenophosphate synthetase 1)
- SERPINA1 (serpin family A member 1)
- SKP2 (S-phase kinase associated protein 2)
- SLC2A10 (solute carrier family 2 member 10)
- SLC37A4 (solute carrier family 37 member 4)
- SPINK1 (serine peptidase inhibitor Kazal type 1)
- SPON1 (spondin 1)
- STUB1 (STIP1 homology and U-box containing protein 1)
- TF (transferrin)
- THTPA (thiamine triphosphatase)
- TMCO6 (transmembrane and coiled-coil domains 6)
- TMEM97 (transmembrane protein 97)
- TOP2A (DNA topoisomerase II alpha)
- TST (thiosulfate sulfurtransferase)
- TTN (titin)
- UCP2 (uncoupling protein 2)
